Gene list: LJP008 HCC515 24H-BIX-01294-10
Species: Homo sapiens
Database: Enrichr library LINCS L1000 Chem Pert
Set type: genes differentially expressed after treatment with a drug or compound
Resource: https://clue.io/

Up-regulated or higher (106):
ACBD3, PTX3, TXNRD1, SDC4, OAZ1, MAP1LC3B, CDKN1A, SPAG9, VAT1, DRAM1, EGR1, HLA-DQB1, VCL, CTSL, ARMCX6, SLC2A3, CYLD, ATP2B1, SDCBP, CXCL2, DUSP3, LMNA, BTG3, RRAGC, MYO6,
TUBB2A, CTSA, EFNB2, SWAP70, BMAL1, CXCL8, RNMT, PLEKHB2, H1-0, PEA15, HMGA1, F2RL1, PHLDA2, CLGN, GEM, JMJD6, PPP1R15A, ATP6V1A, SFXN3, NRN1, SLC5A3, FOSL1, PLA2G2A, MCTP1, SPINK1,
PLIN2, NPC2, MAPT, HBEGF, ZBTB10, SQSTM1, ZMYM2, EIF5, CLIC5, HDAC9, RRAGD, RIPOR1, SERTAD2, DUSP14, ANKRD12, KLHL24, ARMCX3, NPC1, PIGA, MMP3, HLA-DMA, GADD45A, NUP58, IFRD1, ZBTB18,
PBX3, ANXA5, CXCL14, ICAM1, IL6R, NQO1, FOXO3, DUSP10, GNPDA1, TIPARP, MAP7, CDC42EP3, INPP1, CTSB, DNAJB2, HLA-DQA1, HERPUD1, TPP1, SAMD4A, DDIT3, KLF4, HMOX1, LAMC2, CD163, RRAS2,
ATF3, KLF6, MAPK6, IDS, SCML1, TNFRSF10B

Down-regulated or lower (128):
ADISSP, HSPA8, LUM, LMO2, GABRP, CPS1, KIF20A, TNFSF10, ADA, CPB1, ATP2A3, GAS1, ASPM, TK1, PDLIM1, CDC20, DERA, POLE2, COL3A1, GNLY, FGG, TYMS, CD24, HELLS, GZMB,
SERPINA3, CCND3, DIXDC1, IFITM3, PAX2, BCHE, CSTA, DLK1, PHGDH, TUSC3, POSTN, TRIP13, IGL, PDGFRA, LY6E, COL1A2, WNT5A, C4BPA, UBE2S, PNMA8A, DDIT4, TF, PON3, PLAAT4, TCN1,
SERPINA1, VCAN, IDH2, DHFR, NPY1R, ROBO1, CALD1, FEN1, KIF14, IGHM, MCM5, LTF, CENPU, RBP1, LIG1, EFEMP1, PROM1, SKP2, EVL, PLK1, ADH1B, FGA, DEPTOR, COL4A5, SLC39A6,
CLU, NR2F1, PCLAF, RARRES2, PPP1R3C, SORL1, SPARC, CCNB2, APOL1, TSPAN8, RHOBTB1, NR2F2, TSPAN13, B3GNT1, CP, TOP2A, PXDN, MGP, HNMT, ALDH1A1, APOH, SLC24A3, MRPL12, ALB, NR1H2,
EZH2, DLGAP5, TRIM22, BIRC5, ME2, TBL1X, CFB, DTL, CDC45, SLC4A4, DCN, IGFBP2, GPM6B, IGFBP7, IMPA2, PCNA, RRM2, NHERF1, AGR2, CD38, GZMA, CDK1, LGALS3BP, FGB, RGS2,
MCAM, ZWINT, MYCBP
